Set: BRD-K49384706
Species: Homo sapiens
Database: Harmonizome dataset LINCS L1000 CMAP Chemical Perturbation Consensus Signatures
Set type: small molecule perturbation
Association: gene-small molecule associations by differential expression of gene following small molecule perturbation
Measurement: gene expression by L1000 assay

Increased expression (187):
IGF2BP2, TUG1, PTPRZ1, YLPM1, SEZ6L, APP, KCTD3, NR5A2, SFPQ, ASTN1, ZNF146, ADGRL1, TTC19, CDH2, COL9A2, DDX17, HNRNPU, RASSF2, CDON, EP300, GOSR1, PHACTR2, TPR, NCOR1, C22orf46P,
HNRNPA2B1, TCP10L3, SLC9A2, PRRC2C, TGOLN2, SYNPO, CD4, COL5A3, PLXNB2, ANGPT2, SF3A1, PXDN, CTDNEP1, NCOR2, LTB4R, RAB3GAP1, LRP1, ACTMAP, CD36, ENOSF1, EFNA1, DENND2A, OPRPN, GAA, TMEM147-AS1,
ALPL, ACTN4, ITGB1, PIWIL2, ST3GAL1, GOLPH3, ZZEF1, CCDC93, ZYX, DENND5B, GRB14, BCL3, NFATC1, CAV2, AMHR2, ATP9B, PAFAH1B1, EXT1, TMEM214, CCL23, MRTFA, C6orf62, WLS, SEZ6L2, ENAH,
HOXB8, SYNE2, MROH7, MAP1B, SCAMP4, BCKDK, MAT2A, COL9A1, GATA4, CAMSAP2, ARID5B, ATXN7L3B, ADCY1, LAMP1, BRD4, SLC29A1, ITGA5, PTBP1, FXYD2, PIM1, KLHDC8A, TRA2B, GREM2, MYH9, MMP20,
PER2, NLGN3, RNF24, INPP5K, SBNO2, PACSIN2, SREBF1, LAMB2, ADGRG1, TCF20, SEC14L1P1, MPDZ, ZNF573, LTBP4, PRDM14, HNRNPH1, FAM168B, TIMP4, CHAF1A, MAGEA11, DTNA, WWOX, SPECC1L, RIN3, HS2ST1,
GBE1, MYO9A, NBR1, ATP8B3, LIN28A, DAGLA, PPARGC1A, P3H2, ZNF654, BCL2L13, SDC3, FADS1, NUP50, NPRL3, SERPINE1, KIF16B, TREML2, CST5, GPR132, CRYBA4, F12, NES, EWSR1, SEC63, KCNK3,
CILK1, CEP68, LIMS1, ITGA7, SRSF4, LPP, NCOA1, EN1, INHBB, A4GNT, CHST11, DRD3, STEAP1B, PVR, IQSEC2, TADA2A, PDGFD, F8, PPP1R11, HCFC1, DGKA, ECE1, ALOX12B, FAM222B, STAG1,
MAGEC3, DDX21, GBA1LP, MED15, LILRB5, HNRNPM, DLG5, PKN1, HS3ST3B1, STX4, GRID2, DMXL2

Decreased expression (219):
CBR1, HSP90B2P, ITGB5, STK25, RAE1, NDUFA3, MRPL44, COPS8, ATP5MC1, ELOB, POLE3, RTF2, SNRPD2, STX1A, C8orf44, MFF, COMMD9, ATP5MG, KIT, NDUFB8, ANAPC15, RSAD2, IFIT3, LY86, NDUFA10,
PAX8, TMEM242, TRIM48, RTP4, LPAR3, ATP5PO, SS18L2, GATA2, ST6GALNAC2, NDUFB3, PPP1R7, CD48, SMIM8, ARHGEF5, CCL20, RPL29, POLR2L, FKBP1B, BCS1L, KLF5, APOBEC3G, ARL6IP5, PHB1, SP110, CRLF1,
ESRP2, PDE4DIP, ASPN, ATP5MF, POLR2G, PPID, SAMD9, SLIRP, ANKRD46, PSME1, BLCAP, ASMTL, TMEM11, RIMBP2, GM2A, PDLIM3, COPS2, LYN, ZNF124, NDUFA1, RPP30, ICAM3, ADCY9, ZNF277, MXRA7,
RCN2, CAMLG, STK16, NDUFB7, DCUN1D2, CRTAM, NDUFS3, DDN, HSPA14, GTF3C3, EPHA4, MTFR1, DEF8, MED18, TALDO1, CLDN10, P2RX5, BDH1, LDAF1, EMX2, SP100, LIN7B, LSM3, ATP7B, PELO,
CYP27A1, UQCRH, TFAM, HERC6, RPL35, PRR5L, MRPL22, SSR3, OAS2, TIMM10, NDUFA7, CYBA, SMG8, UQCRQ, PRIM2, PSMB9, MCF2L, CCNB1IP1, CDH3, IFIT1, CDR1, ATP5MJ, CXCL10, PLEKHF2, EI24,
RUVBL2, IFIH1, C1orf174, TMEM209, SNRNP25, NDUFB1, SLC25A38, NQO1, HIKESHI, COX5B, RPS14P3, EED, ZNHIT1, TMEM126B, RNF185, NME5, PLN, CDKL2, NUP62, ZNF195, TRAPPC6A, RBBP5, HLA-A, LONRF3, AKAP5,
ORC4, EIF3I, PHYHIP, THAP3, NOP10, RLIG1, CACNG3, GPR65, NQO2, NELFCD, FASTKD2, CYB5R4, HPGDS, CACNA2D2, TPM3, DTYMK, CEL, NDUFS7, HTR2B, FLT4, HTR1E, IFI44, SLC44A4, ASNSD1, PTS,
TFPT, FUZ, MRPS22, CXCR6, CTSS, CD1C, DCTN3, SFRP4, TDRD3, FAT2, ALOX5AP, PFDN4, OSER1, GATA3, OGG1, TIMM8B, HINFP, LAMTOR2, C19orf53, MAD2L1, ATP5ME, RPL35A, ZNHIT3, AAK1, PSMD13,
VRK1, CEACAM5, PAX2, IFIT2, GVINP1, HSD17B12, PHOX2B, BANK1, ZNF224, GTF3A, CCDC30, POP4, LINC00623, UVRAG, CALHM2, POLR1D, EDF1, TRAPPC4, PRKCZ
